Organism: Homo sapiens
Source: Enrichr library Drug Perturbations from GEO
Set type: genes differentially expressed after treatment with a drug or compound
Resource: http://www.ncbi.nlm.nih.gov/geo/

Up-regulated or higher (338):
ACCSL, ACTA2, ADCY10P1, ADGRF2P, AGTPBP1, AHSP, AKAP5, AKAP7, ALPL, AMOTL2, ANGPTL3, AOPEP, APRG1, ARHGAP15, ASB4, ATF4, ATXN3L, BCL2L15, BLMH, BPIFA1, BPIFA3, C15orf32, C1orf116, C2orf15, C2orf78,
C4BPA, CA5A, CADPS, CAPZA3, CCDC59, CCDC68, CCDC8, CCN1, CCN2, CCR4, CDR1, CHIC2, COA8, CPEB3, CTAGE3P, CYP4A11, DAPP1, DBI, DCDC1, DCUN1D1, DEFB106A, DEFB109B, DEFB115, DEFB121, DLEU2,
DNAPTP3, DSCR4, DTHD1, EDNRA, EID3, ENPP6, EPCAM, EVI2A, FAM180A, FAM180B, FAM223B, FAM230B, FAM81B, FAM99A, FCGR2A, FHIP1A, FLJ13744, FLJ25758, FLJ44896, FLJ45950, FPR2, FRA10AC1, FREM2, FREM3, FSTL5,
FYB2, GAFA1, GAGE8, GBP2, GOLGA2P7, GP2, GPR21, GPR52, GZMA, H2AC14, H2AJ, H2BW4P, H3-3B, H3C7, H4C2, H4C8, HAVCR1, HIVEP1, HMGB3P1, HMGN2P46, HNRNPDL, HOXB2, HSD17B6, HSD3BP4, HTR2B,
ICA1, ICOS, IFNA10, IFNK, IGFL2, IGHG4, IKZF1, IMMP1L, KCNJ13, KCNQ1, KHDRBS2, KIAA0087, KLB, KLHL30-AS1, KLRC4-KLRK1, KLRK1, KRT9, KRTAP10-7, KRTAP10-9, KRTAP12-2, LCE1C, LENEP, LGALS13, LIN28B, LINC00314,
LINC00487, LINC01101, LINC01561, LINC03122, LOC100034248, LOC100127951, LOC100129884, LOC100130876, LOC100131541, LOC100133267, LOC100133299, LOC100134822, LOC100506242, LOC157740, LOC283588, LOC284009, LOC388022, LOC400661, LOC441233, LOC727924, LOC731157, LRRC2, LRRC39, LRRC70, LY86-AS1,
LYRM9, LYZ, MACROD2, MIR106B, MIR147A, MIR15B, MIR22, MIR23B, MIR26A2, MIR301A, MIR32, MIR365A, MIR93, MIR99A, MIRLET7C, MIRLET7I, MKRN9P, MMP12, MOG, MS4A12, MUC12, MYH1, N4BP2, NEBL, NEK10,
NEMF, NEU2, NLRP3, NXF5, OK/SW-CL.58, OMG, OR10Z1, OR11H12, OR1G1, OR2G3, OR2J3, OR2L8, OR2M5, OR4C16, OR4C45, OR4D10, OR4F29, OR4N5, OR4S1, OR51A7, OR51B4, OR52I2, OR52W1, OR5M10, OR5M3,
OR6B1, OR6C70, OR6C76, OR6F1, OR6K6, OSTN, PCDHB2, PCOTH, PDZK1, PEX39, PHF14, PLA2G10, PLEKHO1, PLN, POTEA, PRKG1, PRL, PRO2012, PRSS40A, PS1TP4, PSG2, PSTK, PTGIR, PWAR6, RAB21,
RAP1A, RAPGEF2, RASA4, RCSD1, REP15, RIIAD1, RNASE13, RND3, RNF133, RNF148, ROCK1P1, RPA3, RPL21P44, RPL27A, RPL32, RPS12, RPS6P6, RSAD2, RSF1, RSPH4A, S100A12, SCARNA7, SCARNA9, SCARNA9L, SCN7A,
SEC11C, SEMA4A, SERINC4, SERPINA4, SERPINB4, SLC10A5, SLC10A6, SLC25A31, SMYD3, SNORA2B, SNORA36A, SNORA41, SNORA44, SNORA46, SNORA67, SNORA75, SNORD102, SNORD116-12, SNORD116-21, SNORD12C, SNORD1A, SNORD20, SNORD21, SNORD22, SNORD38A,
SNORD38B, SNORD3D, SNORD42A, SNORD42B, SNORD43, SNORD4A, SNORD53, SNORD60, SNORD61, SNORD73A, SNORD96A, SPANXN5, SPATA31D5P, SPATA41, SPDYE3, SPN, SPRR2A, SPRR2D, STGC3, TAAR2, TAS2R13, TAS2R14, TAS2R19, TAS2R45, TAS2R46,
TAS2R50, TASL, TBX15, TCP11L2, TESPA1, TIGD1, TMCC2, TMEM208, TMEM247, TMEM252, TMEM266, TMEM87A, TMOD2, TNP1, TPTE2P3, TPTE2P6, TRGV7, TRIM61, TRPC7, TTTY7B, TVP23A, UGT3A1, UIMC1, VWC2L, WNK1,
WWC2, ZBTB18, ZC2HC1B, ZC3H11D, ZFAND6, ZNF154, ZNF44, ZNF479, ZNF665, ZNF847P, ZNF876P, ZNG1E, ZNG1F

Down-regulated or lower (262):
ABCB4, ABCB5, ADGRG7, AKAP14, ANKRD45, AP1G2, APOBEC3B, APOH, AQP11, ARF2P, ARMC2, B3GAT3, BMP4, BPESC1, BRD8, BRWD1-AS1, C20orf96, C21orf91, C5orf34, C5orf46, CACNG3, CANT1, CASP10, CASP9, CC2D2B,
CDCA3, CFAP47, CFHR5, CIMIP2C, CLCN4, CLK1, CLK4, CRYAB, CUZD1, CXCL8, CYP24A1, CYP4Z2P, CYSLTR1, DCAF4L1, DDIT4, DEFB135, DGCR6L, DGKA, DNAAF6, DNAJB1, DNAJB4, DNAJC28, DUSP1, DVL3, EFCAB10,
EGR1, ELSPBP1, ENPP5, EPX, FBXL19-AS1, FBXW10, FDCSP, FGF1, FHIP2B, FLJ44838, FMO3, FOS, FOSB, FSD2, GBA2, GDI1, GLIPR1L2, GLMP, GLYATL2, GPR146, GPR174, GUCA1C, H1-5, H2AC15, H2AC7,
HAO1, HIPK1, HOXA6, HSPA1A, HSPA1B, IFNE, IFT70B, IL13, IL20, JUNB, KLHDC1, KLK1, KRCC1, KRT10-AS1, KRTAP21-1, LCE2C, LIAT1, LINC00216, LINC00665, LINC00917, LINC01011, LOC100129888, LOC100288974, LOC339803, LPAR3,
LRRC74BNL, LSMEM1, LYZL1, LYZL2, MAP3K8, MDGA1, MFAP3L, MIR1-1, MIR122, MIR126, MIR144, MIR148B, MIR181B2, MIR196A2, MIR199A1, MIR215, MIR216A, MIR29B2, MIR29C, MIR33A, MIR431, MIR517C, MIR519A1, MMP8, MNDA,
MRI1, MRM1, MROH9, MS4A6E, MYPN, NDUFAF1, NECAP1, NEUROD1, NFE4, NLE1, NLRP14, NOX4, NR1H4, NR4A2, NRSN2, NTRK2, OPN1SW, OR10T2, OR13C9, OR1S2, OR56A4, OR5F1, OR5H6, OR6C2, OTULINL,
PEAK1, PEX5, PGM5P2, PIAS3, PIGA, PIP5K1P1, PLA2G6, PLAC4, PLEKHG7, PLK1, POLH, POLR1HASP, POLR3GL, POM121L2, PPM1K, PRECSIT, PTGES2-DT, PYDC2, RARB, RBMXL3, RBMY2EP, RDM1, RFPL4B, RHBDL2, RNU4-1,
RNU4-2, RPL34-DT, RPSA2, RSPO2, RSRP1, S100A3, SAXO2, SCARNA4, SESN1, SGCZ, SH2D1A, SHOC1, SLC10A3, SLC26A5, SLC30A10, SLCO1A2, SNORA14A, SNORA16A, SNORA20, SNORA22, SNORA23, SNORA29, SNORA38B, SNORA56, SNORD113-3,
SNORD115-44, SNORD115-48, SNORD116-1, SNORD116-16, SNORD116-23, SNORD116-25, SNORD116-6, SNORD13P1, SNORD1B, SNORD1C, SNORD5, SNORD52, SOCS3, SPATA16, SPATA2, SPRY4, SPZ1, STARD5, STEAP2, STEAP4, STPG1, STX5, SUCNR1, SULT1E1, SUOX,
SYCP1, TAS2R16, TERB2, THTPA, TIMM17B, TMEM78, TNFAIP3, TNS2, TPP1, TROAP, TXNRD2, VHLL, VTRNA1-1, VTRNA1-3, WASH5P, WDTC1, WEE1, XPNPEP3, ZBBX, ZBED8, ZCCHC10, ZFP36, ZIC3, ZNF132, ZNF214,
ZNF283, ZNF382, ZNF610, ZNF680, ZNF684, ZNF705A, ZNF726, ZNF75A, ZNF860, ZNF865, ZSCAN20, ZSCAN4

Gene list: cisplatin DB00515 human GSE42172 sample 3095
Study: GSE42172
